Organism: Homo sapiens
Source: Harmonizome dataset Carcinogenome Chemical Perturbation Carcinogenicity Signatures
Set type: small molecule perturbation
Association: gene-small molecule perturbation associations by differential expression of gene following small molecule perturbation
Measurement: gene expression by L1000 assay

Increased expression (1000):
WIF1, CTSL, MAP7, GLOD4, MTHFD2, RAP1GAP, AGR2, DDX10, P4HA2, CCDC92, GFPT1, GLRX, POLD4, PTGS2, ALAS1, HYOU1, SQSTM1, HMOX1, CARMIL1, PCK2, CHAC1, TXNRD1, CDPF1, EDEM1, LRP10,
SLC7A11, TRIB3, WFS1, CARS1, LOC128125814, DNAJB2, ARHGEF2, TXLNA, IGF2BP2, DNAJC1, GSTZ1, TRIB1, MSRA, TES, NUCB2, GRB10, LARP6, FOXO4, CEBPG, ABHD4, CXCL2, SARS1, PRAF2, GTPBP2, SLC1A4,
VSIG2, IGF2R, IGFBP3, SLC3A2, WIPI1, NMRK1, CAMTA2, FYN, UFM1, NFE2L1, SQOR, GCC1, RBKS, RNF103, DYNLT3, CHMP4B, LOC114841035, CANT1, PHGDH, PSAT1, YARS1, TERF2IP, SYNGAP1, BSDC1, FICD,
IQSEC2, CASK, AARS1, RPN1, NIT1, CCPG1, LOXL1, SARAF, XPOT, UNC5B, UBQLN2, LMTK1, DDIT4, CCT6B, NDEL1, CALCOCO1, ZBTB22, CCNA1, SLC35B1, IFRD1, KDM5C, CEMIP2, COBL, ATF4, CACFD1,
CHIC2, PEX7, MAP1LC3B, PYCR1, COMP, INHBE, IL1B, KIAA0513, SERINC3, PHF21A, OLFML2B, STXBP2, MAP2K5, RABAC1, BMP4, ZRSR2, FAM114A1, MMP1, MYLK, STC2, SLC50A1, WBP1L, STAMBP, TM4SF20, ARPP21,
SLC30A3, DRAP1, CST4, RTN3, UGT2B15, TSC1, ZFAND3, SPX, TMEM59, REPS2, GARS1, HAX1, TM9SF3, STX5, ATOSB, CALCOCO2, TPD52L2, SLC12A2, PSEN1, IER3, CDCP1, DNAJB9, GID4, TPBG, FNDC4,
SLCO1B3, PIGV, TUT7, R3HDM2, EFL1, SDC4, ABLIM3, PPP1R15A, STX8, CXCL3, KDM6B, CCDC90B, ATXN3, MFGE8, PPP2R5B, ATG2B, UPP1, SIL1, ATF6, GDI1, DYRK3, MAP1B, ZNF638, NMNAT2, NNMT,
HS1BP3, OXSR1, LYPLA1-TCEA1, WHR1, BAMBI, LPGAT1, ATP2B1, MSX2, HSPA5, FMNL1, ITCH, CRAT, HDLBP, TIPARP, EIF4EBP1, CDK19, OSGIN1, KCMF1, BIRC2, CNRIP1, INPPL1, CSRNP2, TTC17, PLPP2, TARS1,
BCORL1, SYT13, SEMA6B, STX4, SYT1, MYO6, ADAP1, PSD3, R3HDM4, NUPR1, TNS4, IFT88, MAP4, ZCWPW1, RNF187, RAB3GAP1, DNAJC12, SNX19, NOSIP, SUCO, GABARAPL1, IL1RAPL1, AHNAK, MLPH, IDUA,
GOLGB1, DKKL1, PIP5K1C, TMEM40, ARMCX3, PDGFA, RRAGC, ISG20, ZNF358, TWF2, RPS6KA2, NCOA6, APH1B, NRDC, ABCA12, PTX3, BRAF, CST2, ACTMAP, OS9, ZNF354A, HMGCL, GRB14, CTF1, TEX14,
OARD1, MUC13, ASNS, HGD, G0S2, TRAK2, NOTCH2NLB, ABCG1, PJA1, PPCS, SLC1A5, FBLN2, KRT34, EIF2B4, NLRX1, CCS, LIMS2, STIMATE, HERPUD1, GCNT1, PPP2R5A, ARMCX6, H1-0, APLNR, BSCL2,
LTBP1, AVEN, EGLN2, SOX9, KATNA1, BABAM2, TCP11L1, MAFG, WARS1, DYNC1LI2, ACOT13, ARCN1, UGT2B4, GRM3, CTSD, TMEM39A, HAO2, HOXB13, NOTCH1, NPC1, ICAM5, NGLY1, PYGB, NPPA, TGIF1,
MAP4K4, SLC35A1, TUFT1, GCC2, CORT, TRIP4, SEMA5A, GPR107, PINK1, BRINP1, COPZ2, STK38, HBA1, SLC6A9, ULBP2, FBXL7, ARFGAP3, TRIM8, TRIOBP, EPB41L4B, GDF5, NRCAM, NPIPB5, DXO, LHFPL2,
DYNLRB1, GOLPH3L, INPP4B, SPINK4, RAB1B, IBTK, CYP2C8, YPEL5, CYP11B2, PSEN2, KLF4, TMEM47, BDNF, ELAVL3, INHBB, ALOXE3, MINDY1, AGAP2, NHLH1, KCNK1, NECAB2, RAP1GAP2, SLC22A1, UGDH, LSR,
WDTC1, VPS9D1, FIG4, DUSP8, SLC1A2, ATXN1, FHL2, NPDC1, DLGAP4, SLC31A1, MYO5A, KIF3B, SHMT2, RWDD2A, ADAM2, PNPLA2, TXNDC15, NUP58, OSBP, RBM6, SNPH, ZNF419, PTPRD, SLCO1C1, ITFG1,
COPG1, SPSB3, MARS1, MBD5, KCTD5, IST1, CLBA1, CALU, HSD3B2, DNAL4, YIPF1, FOXG1, VPS11, SEPHS2, GRIN2C, RRAS, SEC61A1, ABHD8, SEC61G, PLCH2, RAB4B, S100P, OPLAH, MID1IP1, GNG5,
KLC1, GPC1, ZC2HC1C, PPP1R11, AP2A2, COL5A3, ZNF302, EIF4A2, SLC25A24, TMEM127, CYP4F11, ZPR1, OSTF1, HGSNAT, KLC3, IQCB1, DDX43, CMAS, LIN7A, ULK1, GAA, MANF, TRIM37, PRSS8, TMEM214,
KCNJ4, STIM1, CST1, PLD3, TPD52L1, GOLGA1, KIF13B, DNAAF11, MPPED1, SDF2, ACTR3, STT3A, ICA1, LOC128031832, VGLL4, CDC34, STN1, SLC25A20, PRRG1, TP53TG5, BRINP2, PRSS23, GABRB3, TRIP12, CYP39A1,
TAC3, COLGALT2, SGPP2, ITGA5, DNAJC3, ATMIN, SERTAD3, RUSC2, PIGK, PHF1, SKIC2, SEPTIN5, SYNE3, STAG3, ULBP1, DLX5, CXCL5, INPP5K, TBC1D19, AMN, DYNC1I2, KRT23, EMC3, SLC33A1, SLC38A1,
VPS37C, SPTAN1, TFE3, HLCS, CREB3L1, BAD, RAD17, BTG1, TECPR2, PLEKHO2, NANS, SIK2, UCN, NEBL, FAM246A, COX8A, TFG, APOD, GPX2, UAP1, QSOX1, WBP4, CYB5R2, PRSS3, GOLGA3,
SEL1L3, SEMA6A, RAB11FIP5, INTS6, PARD6A, RND3, SLC67A1, ETFDH, EML2, EPHA4, TSPYL2, MOGAT1, CEP63, ACVR1, TSTD1, SEC62, MMP3, SPINT2, SNCA, RPN2, VAT1, SLC39A14, LOC127933115, SLC75A1, SH3BGRL3,
HMBOX1, RBCK1, IGFALS, GSK3B, CPT1B, TAX1BP1, FGF20, ANXA13, FKBP9, LPAR1, OTUB2, C6orf89, STYXL1, NSUN3, MACO1, S100A12, ZC3H12A, WDR44, NFKBIB, CYP2C9, TOX3, SLC35D2, ZNF446, RUFY1, MAP3K20,
UBXN6, ETNPPL, QTMAN, TICAM1, CAB39L, SCAMP2, VIPAS39, SPATA2L, EDN1, KLHL21, USO1, PNPLA4, BMPR1B, KIF1A, CSGALNACT2, TRIM16, IGFBP1, TTLL1, FOXJ2, MAPK6, WWC3, CHRNA2, RETREG1, HTR6, PKP1,
CEMIP, ITGA2, EEIG1, FAM193A, ATXN2, SNX15, MGLL, PPM1H, FOS, CCNG2, FAM110D, GMFG, LCK, BBC3, MYL5, JOSD1, LPAR2, SLC2A10, NPAS2, MYOD1, HECA, PHF7, KBTBD11, RCN1, PFDN2,
ADAMTS9, ARB2A, GIT1, FAM222B, PGM3, TFF1, PLEC, PAPPA2, ACTC1, PRKAB2, RAB11FIP2, SHARPIN, SMPD3, APOL2, SIRT1, LRRC36, ZNF768, HPCAL4, ST6GALNAC2, PRX, SEC14L5, CFP, AGO4, CDK8, MUC1,
DENND10, GPR162, ZCCHC8, SLC10A1, KIAA0040, UBE4A, FEZ2, NCOA1, ADGRG6, RTCA, NIBAN1, COG4, SLC30A1, SAYSD1, NT5E, SNX11, HOXA3, WBP2, DIO3, PGPEP1, PPP1R26, LIN37, TNN, RDH16, ITGB5,
RAG1, PTP4A3, FUT1, TRAF5, CLDN5, RAD50, CBARP, CNMD, OXCT2, ROM1, ITPR2, ZNF205, HAL, VAMP2, KCTD17, PLOD3, KIAA0319L, MARCHF3, CXCL14, KIAA1614, PPARG, ECH1, CYTH2, MORN1, CLDND1,
DNASE2, ARHGEF9, CBFA2T3, LMNA, TAGLN3, NUDT11, CDK5RAP3, GNAI2, CD34, MAGED2, YBX2, MYO16, DDAH2, ZNF23, TSPAN31, PJA2, AVPI1, DLX6, FSTL1, PLA2G6, EVA1B, ARVCF, CACNG3, KRT6B, HSF4,
ZNF222, C8B, ANKRD11, CEP104, SLC9A5, FURIN, CLCF1, NPY5R, TFF3, ADGRD2, SNAPC2, KMT5B, BEST1, PRRC2B, WNT10B, IFT20, CRELD1, NNAT, MYH9, PCDHA10, KIFC3, PRKACG, THBS3, PLPPR2, SLC1A1,
MYH3, PECR, SERINC1, SMOX, CFHR5, UNC50, EPHA2, TNFAIP1, BLVRB, LOC107985101, PCDH9, CYSLTR2, HIF1A, TFF2, RBP3, MYRIP, OCLN, SLC9A1, OSBPL2, FUT4, UNC13A, ZC3H11B, PLAAT3, BCAS1, BRD2,
MAN2A1, CD55, TLE3, TBCB, SPECC1L, CDC73, FAM131A, ITIH4, GABARAP, RNF39, TDO2, RAB5A, TSC22D1, LMF1, LMX1B, DCLK1, ADH1A, MMAB, PALM, SETX, STBD1, B3GNT3, SHC2, NPTX2, HBEGF,
PBLD, ZMYM2, LRRN3, PSG5, RND1, PLGLB2, PLEKHA5, ATP4A, ADAMTS8, NTRK2, ENTPD2, FAIM2, AAGAB, NARS1, COG5, TMEM134, HSPA13, WDR13, CCKBR, PTP4A2, C2CD2, GPKOW, DHX32, MYBPC3, PDE6G,
RGPD1, SRPK3, MPRIP, LEFTY1, DNAJC4, KRTAP1-1, INSR, ARL8B, APLP2, BMP7, RGS7, CYP2B6, RAB32, SCAND1, CAPN6, CRBN, RNPEPL1, RRBP1, WDR19, PARN, ST3GAL1, IL6, TMPRSS5, GRM5, HAO1,
ABCC3, PRKACB, RASL11B, LUZP1, RABGEF1, AKR1C4, MOBP, PON1, SLC17A2, CELF3, WNT7A, GABRB1, SLC36A1, RUNX1, SCGB2A2, SEC16A, CSF3, MUC2, TNFRSF11B, PHYHIP, SLC2A4, NRIP2, USP9X, CDC42EP1, CTNNA2,
ENOX1, NPFFR1, PEX13, LAPTM4A, GOLT1A, SEC63, SH2D4A, DMPK, DPF2, SEL1L, ACSM5, IL11, B4GALT4, POMT2, IQCC, SDCBP, COPB1, ADAMTS7, PDXDC1, PTPRT, ATF3, CFAP44, LMAN2L, RASAL1, HTR2A,
ATG2A, FOLH1, EPHB3, PRM2, SAMD14, RHOC, SLC12A5, AP1G1, HEXB, AK5, ANXA10, ZKSCAN3, PTCRA, FKBP8, TMEM156, GBA1, INHBA, MTCH1, KRCC1, ZNF688, DMTN, B3GALT4, CETN1, PRMT8, TMEM94,
DUSP4, BCL2L13, MYDGF, CDKL3, SEC23B, LOC102724560, NEK11, TMEM53, STXBP5L, TERF2, FUT6, BSN, ZFP64, S100PBP, GPR153, TRIM62, TMUB2, DBN1, ERLIN2, NRBF2, RC3H2, NCAN, FOXA2, RPS6KC1, SUGP1,
POF1B, MSRB2, MUC3B, REXO2, CHD6, DOC2A, PZP, CTIF, SNX6, MAFF, PLD2, SHCBP1L, AGBL5, JARID2, EFNA3, TCN1, SHOX, FEM1C, BCAS4, ECPAS, CEMP1, SLC38A2, FGD1, SYT5, MAGEL2,
SMG5, UBXN7, HABP4, PLA2G4C, ZCCHC10, SHC3, BBLN, ST6GALNAC5, OR1E2, BCL10, APBB2, SORBS3, ADAM17, SNW1, RASAL2, SETD5, TENM3, SLC2A2, POU3F1, ZNF345, TMBIM6, DSG1, POPDC3, RCE1, LOC107987462,
SLC8A2, LTBR, GPRC5D, RTN4, F9, HOMER2, PCDH8, PSMD4, PAPPA, CYP2C18, BPNT1, EGR4, ELOVL4, KEAP1, SMARCA2, AGA, P2RX1, FLG, ALG11, TRIM15, FRS3, TTC9, TNFRSF6B, NEUROD6, MORC4

Decreased expression (1000):
PCNA, AKR7A2, NT5DC2, C1QBP, AURKB, CDC20, POLE2, PLK1, FABP5, CDC45, MYBL2, STMN1, BZW2, MCM3, KIF20A, TRAP1, CCNA2, TLCD3A, OAT, HACD3, CD320, UBE2C, DCK, S100A4, TIMM9,
MYC, MRPL12, PSRC1, GINS2, MCM5, TRIP13, CDK1, TSPAN6, TMEM109, BIRC5, NUP85, ASF1B, ALDOC, MCM10, AMDHD2, DNMT1, ELAC2, FEN1, MAD2L1, KIF14, HADH, KIF18B, UQCR10, MSMO1, SH3D19,
PAFAH1B3, NCAPD2, NCAPH, MCM4, SLC25A10, SNRNP25, TOP2A, CCNF, CDT1, CCNB2, HMGCS1, GTF2A2, KIF11, MCM7, ASPM, CDC6, PSMG1, POLR2L, TROAP, SRSF2, DLGAP5, CENPA, CHAF1A, IPO4, HOXA5,
CENPM, NLRP2B, RFC3, TSEN2, HDAC2, NIPSNAP1, SNRPA, MCM6, KIF4A, CYCS, RFC2, ERCC6L, CDCA3, MRPS2, MCMBP, TPX2, NUP62, NPLOC4, AKR7A3, BRIX1, SMNDC1, POLD1, ABCE1, UBR7, NUP160,
SUV39H1, DTL, POLR2K, SLC37A4, CCNB1, PGAM4, GMNN, SDHB, MRTO4, FOXM1, BCS1L, RUVBL2, NUP133, LMNB1, ADI1, DEPDC1, RRM1, CDK4, NELFCD, UCHL5, TK1, TIMM23, TOMM6, SOAT2, THEM6,
PYDC1, PFAS, KDM1A, HMGN2, NAT10, OIP5, NOP16, TRMT5, SNRPD2, DUS1L, BID, PDSS1, HSPE1, CENPX, SNRPA1, HMGB2, NSMCE4A, EMC8, THAP11, GINS3, CLN6, MKI67, PRPF31, CHERP, GINS1,
CHEK1, TCERG1, POLA2, DHX8, AUNIP, LDHD, MRPL17, BRCA1, NCAPD3, EFEMP1, RPS5, RBM14-RBM4, HEATR3, MRPS7, PWP2, TFDP1, IFRD2, DHFR, PRCC, EXO1, TMX1, PRPF4, ADISSP, DDX39A, HAT1,
NEK2, TTK, FASTKD3, NUP93, TMPO, INSIG1, DCXR, KIT, SLC5A6, NOC2L, GPS1, MED28, VRK1, KIF22, SNRPE, MYO19, CRYZ, DTYMK, NOLC1, SPDL1, RPS6KA1, NME4, PARP1, DPH2, CHRNA5,
NDC1, GEMIN4, CENPN, APEH, GPD1L, POP5, CEP55, MSH2, ATP5PO, ARFIP2, LRIG1, FBXO21, NUP205, PGRMC1, FAAP100, HJURP, NLE1, TEDC2, TUBG1, WT1, SRRM1, SIGMAR1, CD58, RRP1B, NOP56,
RACGAP1, OXA1L, DONSON, NCLN, PPRC1, HSPB1, SRSF3, AURKA, POLR2F, PRC1, PYCR3, PIMREG, PMPCA, UNG, IMPDH2, MSH6, UXT, TACC3, CPNE3, BAG3, ATAD2, CDCA4, PA2G4, HAUS7, HMMR,
ORC6, TUBGCP4, HLF, CFI, FBL, NEIL3, CYP4B1, ACOD1, PTCD3, RFC5, GYS1, LSM6, LINC02762, WDR77, PRKDC, CCDC86, DBF4, HNRNPF, BDH1, RBM12, LAPTM4B, POLR2H, PPT1, SLC25A32, PBK,
PARPBP, CA9, SLC25A12, CHAF1B, SPC25, RRM2, NUSAP1, ASAP1, TMCO1, WDR43, PTK2, SLC43A3, SLBP, SRSF10, PRR15L, CUTC, DNM1, TUBA1B, DFFB, GTSE1, DNAAF5, FN3KRP, IFI44L, ATP5MC3, MTHFD1,
DHX29, ITGAE, KIF18A, WDR3, FASTKD2, PCCB, SDHAF3, RNPS1, MIS18A, CKLF-CMTM1, CDCA8, PAICS, TCOF1, FAT2, RNF31, TTI1, NHP2, SKP1, BNC2, DDX19A, RPIA, YEATS4, IFI44, RAN, SINHCAF,
SRMS, SESN1, SHCBP1, KIF23, TGFB3, NASP, SRSF7, AKT1, KIF15, URB2, ATAD5, POLR3K, SLC25A1, IARS2, TMT1A, TOMM22, TMEM14A, PSMB3, TCF21, GEMIN2, CCT5, SCML1, PRR3, THUMPD2, PAXIP1,
RSU1, PUS1, GPN2, LAS1L, PRP4K, ZNF551, CCNG1, RRS1, CS, TIMM10B, PADI3, CCT2, GSTT2B, UCKL1, PSME3, DNTTIP2, PAGR1, SYPL1, TRIP6, LRRC40, IFITM3, GJD3, LAIR2, ZDHHC6, TMEM177,
NPM3, TIMM8A, PHB1, MRPL3, RTL10, UBAP2L, SPAG5, MGP, FAM216A, SMCHD1, SNX5, PUS7, RAD54L, MRPS27, CENPU, RPL23, NUP155, CDK2, EHMT2, HYAL2, SIVA1, MRPS34, DUT, ARHGAP11A, RCAN2,
NEMF, CRTAM, ABCC4, INCENP, ABHD14A, HPS6, EIF4E, CYREN, RAD51AP1, CAND1, RBMX, HELLS, ATRIP, EYA4, TFB2M, UBE2G2, DDX28, ECD, GINS4, UBE2N, MX2, BST2, MLST8, MRPL16, LSM2,
CENPI, GCFC2, NOL11, ECHS1, SDHD, CDKN3, POLR1G, NDUFB6, EIF4A3, RPL29, TSPAN3, FANCI, SLC25A4, PISD, SARS2, EXOSC5, UMPS, CCNE2, SMPD4, KRT13, GTF3C2, NCAPG2, NDUFS3, LGALS3BP, DHX9,
MDH1, RFX7, FZD2, SGK1, DSN1, GCDH, SUMO4, IPO7, PHTF2, MAGEA10, AKAP8, RNF138, NCKIPSD, S100A2, PSMD3, MRPL20, PLK4, ZNF692, RUVBL1, DNAAF2, ABT1, TP53, TRIM28, EIF3K, TIA1,
HTRA1, SNRPN, ANAPC5, IDI1, GRWD1, DHX30, PLN, CAPN15, VBP1, ILF3, MORC3, IFIT1, ENPP2, MCAT, CBR4, TMEM106C, SMC4, ZNF207, METTL8, NETO2, CWF19L1, SNRPB, GCN1, MAGEA12, MFF,
NNT, PYGL, TLR1, ELAVL1, DDX11, FARSA, PRMT5, OAS3, MGA, MTERF3, SNRPG, GART, WDR12, PSME1, CSE1L, NAA15, FCER2, DHRS11, MAP3K14, DNAJC9, EBNA1BP2, SLIRP, FMR1, ZMYM1, LRRC47,
ZNF195, TSPAN4, MMS19, SF3B3, FRAT2, BTBD1, RFXAP, MOCS3, CXCL10, COX16, MDN1, MAP3K6, TRMT2A, GLRX5, SZRD1, ARHGDIB, HTR3A, GPHN, HNRNPR, NDUFB3, PEBP1, RNF144A, PCLAF, EIF3M, SRRD,
IFI16, FGFBP1, TPGS1, HMGN1, PRMT3, CD70, SKIC8, GCSH, LAGE3, SPARC, TDP1, GDE1, TMEM51, FBXO5, NOL8, MRPL39, LILRB4, FXYD6-FXYD2, SREK1, SFRP1, KIF2C, APEX1, TARBP1, KCTD12, APOBEC3A_B,
FOXRED2, SUCLG2, FANCA, AK2, ETV1, PSMG2, GPR18, ZNF124, DBR1, SCARA3, MAGEA2B, SLC2A4RG, GPRASP1, ANP32E, DEK, FXN, MRPL46, MEIS1, KIF20B, MPHOSPH10, POLA1, ZFYVE21, RNPEP, ALG6, STAT5B,
B2M, SS18L2, GNPDA1, DUSP9, ATP5MC1, DNPH1, CSAG2, SLC19A1, LCP2, CENPF, CGREF1, NUP107, DARS2, LARS2, IMP4, CDK6, PLAT, OXCT1, GTPBP8, SERBP1, UTP20, GRSF1, FDFT1, ITGB3BP, BYSL,
SPPL2A, HDAC3, MAB21L2, NDUFV2, SERPINI2, ILF2, FUS, PEG10, HOXB2, NSDHL, SETMAR, INTS12, BUB1B, MTA2, PTDSS1, PRUNE1, TUFM, SCGB1D1, CDC42EP4, ASCC2, GEMIN6, TUBA1C, RAD54B, RPA3, CHCHD7,
ANAPC1, IRF8, SMARCE1, COG7, RBL1, FAM3C, H2AX, APOBEC3C, PABPC4, FKBP5, MDC1, FIRRM, FANCG, TUBA1A, NCAPG, HS6ST1, MRPL9, NYNRIN, ESRP2, PNN, ABCF1, E2F8, ESPL1, SOCS5, PTGES3,
TRA2B, MRPL42, GPR20, UBIAD1, UNC119, MTAP, RFWD3, CCDC51, FJX1, HNRNPA3, CAPZB, BORA, KAT2A, CENPE, MBNL1, PCIF1, ARID4B, CLUH, RAB5C, TP53RK, CCNE1, CAPRIN1, GGA2, SAMHD1, SNUPN,
SKA1, NIP7, NFKBIA, ATP5F1D, CLEC7A, DLAT, ATP6V0B, CHEK2, ZNF512B, CDKN2AIP, MGAT4A, SNU13, U2SURP, TRIM22, FCF1, TIMELESS, WDR74, PTTG1, RPS6KA3, G3BP1, NUP98, ID3, UBE2D1, POLRMT, SMC3,
CPED1, NUP54, AAAS, ALDH1B1, NIPSNAP2, COA4, TMEM255A, ATP5PF, BCKDK, POLR1B, TTLL12, CENPC, ADH5, CBFB, PTGS1, DENND2B, SMIM8, SELENOW, VDAC3, TYMS, PFN2, PAXBP1, NUS1, NDUFA3, ADRB2,
IPO9, NOC3L, GATC, SNRNP40, ACADM, MICA, AIFM1, ARHGAP15, ZDHHC13, DSCC1, CLNS1A, XRCC5, NOAZFP, EPM2AIP1, TOMM20, NCK1, MPZL2, ZWINT, ADNP, SF3A3, VARS1, FGL2, PRKX, POMK, RBM38,
HTD2, IMPDH1, SUOX, SERPINF1, CCNC, NUP210, NUFIP1, NDUFAF4, SMUG1, DAZAP1, EML4, MYBBP1A, FASTKD5, USP19, TMEM50B, BUB1, NXT1, POLE3, BPHL, IKZF5, CCNT1, FES, WDR18, BAG2, GAMT,
TRMU, CETN2, MTREX, TRAIP, CD1C, HIRIP3, AHCY, FASTKD4, PFKM, URB1, HSD17B11, HOXC4, MRS2, PRDX3, RPS8, DEAF1, CSK, POGLUT2, PDGFRL, ZNF324, CTSC, UBXN8, POLD2, PES1, TOR1AIP1,
QSER1, TMEM230, LOC100533997, LRP8, BACE2, XRCC6, STON1, POLR3F, PRSS12, ALDH18A1, ENG, ANPEP, NKRF, NUBP2, CCDC102B, PHOSPHO2-KLHL23, PTGER4, GPN3, DCTPP1, TRMT61B, NRF1, TOE1, HARS1, MCRS1, NARS2,
CCR7, PNPO, LUM, GET3, SNRPD3, TELO2, MRPL34, METTL16, NCOA4, IGSF6, WEE1, EED, OGN, SETD6, DHX15, BAZ1A, TBL3, U2AF2, ELOVL6, CWC25, GABRE, PDCD11, SF3B4, MUC4, HNRNPD,
SUPT16H, ZNF557, KIFC1, DHCR7, SUCLA2, ASF1A, PPP1CB, RPP25, NDC80, OAS1, EGLN1, WDR76, HSP90AB1, PRKCH, USP18, NUP37, GOT2, DDX51, P2RY2, HMGCR, PLSCR1, UBP1, BOP1, CEBPZ, MAIP1,
TBP, MAK16, CCL5, NME1, PAK1IP1, PHB2, RPL17-C18orf32, NDUFA7, CADM4, PTMA, SF3A1, SCD, SLC25A46, CFAP20, CKS2, HNMT, PRKD3, HNRNPUL1, MICAL3, DEXI, STAP2, PCYT2, SLC7A6, SMYD5, NPR2,
CBX3, KRT4, RRP12, RUNX3, PELI2, MRPL4, HAUS5, COX7C, SRP9, PLEKHA1, CASP8AP2, SLC29A2, GPD2, AKR1B1, JPT2, CIAO1, RPUSD2, HOXA2, MRPL44, OTULINL, SHMT1, GGA3, CROT, SRSF1, PRMT1,
ZNF273, STARD7, TMEM38B, NAE1, CPVL, TYRO3, SLC10A3, BCL7C, PATZ1, CBR1, PRIM2, ASCC3, GIMAP4, EVL, DKC1, LSM7, CNOT9, DUSP2, PRR5L, PDCD2, TMEM70, NDUFA5, TRMT11, PSTPIP2, PLAC8,
UQCRFS1, IL18, SMARCA4, FCER1A, ZNHIT3, SLC1A3, QRSL1, TIMM13, SMAD4, NAGPA, CD19, NAA10, PRPF39, SIRT7, KPNA2, UQCRC2, MYCBP, SNRPF, TFAM, MS4A6A, WDR4, ATP6V0E2, TWNK, DUOX1, CAMK2G

Set: CRCGN016_MCF10A.WT.HP_24H:P24
ethyl 2-{(3z)-6-(ethylamino)-3-[(z)-ethylimino]-2,7-dimethyl-3h-xanthen-9-yl}benzoate hydrochloride 11.14 um perturbation at 24 h in MCF10A.WT.HP (Carcinogenome)
